Organism: Homo sapiens
Source: Enrichr library LINCS L1000 Chem Pert
Set type: genes differentially expressed after treatment with a drug or compound
Resource: https://clue.io/

Up-regulated or higher (45):
TOMM34, CXCL8, AQP3, TEX10, FOSL1, TM4SF1, IL6R, RBP1, IL6ST, RBMS1, PDLIM4, MEIS1, CCN1, AAK1, KLF6, C2CD2, RGS4, APOBEC3B, MMP7, KRT19, ICAM2, ADGRG6, HOPX, ITGA6, LCN2,
LIMA1, KDM5A, CXCL1, TNFAIP3, KRT7, LDHB, TFPI, SOX4, SH2D1A, ABCC5, ELK3, SF1, TIMM17B, SACS, FOLR1, PLAT, COL4A5, EFNB2, SRPX, CYB5R2

Down-regulated or lower (72):
AK4, ALOX5, AQP9, AZGP1, BEX1, CA2, CD14, CD24, CDK14, CFH, CHST15, COL1A2, CPE, CRYBG1, CXCL12, CYBB, DDAH1, DNAJB6, ENPP2, EPAS1, FLRT2, GLUL, GSTA1, HLA-DPB1, HLA-DQA1,
HMGCS2, HTRA1, IGF1, IGHM, IGKC, IGL, IL17RB, IPO13, IQCK, JCHAIN, LAP3, LGALS4, MKNK1, MMP2, MS4A1, MTSS1, MYBL1, NIT1, NMU, PAPSS2, PCSK1, PDGFD, RARRES2, RNASE4, SCD,
SEMA3C, SERPINA1, SHB, SLC27A2, SNX7, SOX9, SPINK1, SRD5A1, STAP1, SULF1, TENT4A, TFAP2B, TM9SF3, TMEM176A, TMEM176B, TMPRSS3, TNNT1, TPD52, TUBA4A, VEGFA, WDR7, ZNF395

Set: LJP009 HEPG2 24H-ALW-II-38-3-1.11
